Organism: Homo sapiens
Source: Enrichr library LINCS L1000 Chem Pert Consensus Sigs
Set type: genes differentially expressed after treatment with a drug or compound
Resource: https://maayanlab.cloud/sigcom-lincs/#/Download

Up-regulated or higher (244):
PFDN4, NDUFA6, NDUFB6, TNIP1, LTB, MGAM, CD48, TRPS1, MFAP3L, ZFP36L1, INPP5F, IFT25, TM7SF2, CIRBP, DKK1, HLA-DRB1, SLC47A1, ALOX5, DEFB1, TMEM204, TUBB3, F2RL1, RPL13, UBE2S, CTSV,
FXYD2, VTCN1, UCHL1, CRIP2, SLC2A4RG, IL32, CSTB, CYCS, COL4A2, ZNF217, FGFBP1, GSN, LAPTM4B, VTI1B, DAXX, CDC45, COX7B, S100A12, ETFB, PGAM1, JPT1, METRN, LYZ, CX3CL1, NME4,
SLC12A7, SGK1, SDC2, SLIRP, TGFB1, LMNB1, LGALS1, CARHSP1, SPRR3, IGFBP4, U2AF1, KIF2C, S100A10, PLCG2, HDGFL3, IKZF1, NFATC3, AKAP7, RPA3, CORO1A, FTO, COX5B, NDN, PXMP2, PODXL,
HNRNPA0, UQCR10, ZNF721, PACSIN3, DHRS3, CDC42EP4, CYP4B1, EIF2S3, ATP6V1D, SPP1, CRABP1, RAB21, RPS5, CD74, ID4, TBL1X, CCL5, PDGFD, GALNT12, CRIP1, CFI, TFPI2, BAMBI, UBE2E3, MEPCE,
LRP2, IMPA2, SFRP1, CNOT4, TCN1, MZT2A, PSMB3, ABHD17A, TRAPPC3, CCNB1, CAMK2N1, COL18A1, STC1, TNFAIP2, KRT13, FAM162A, HEY1, ATP5MG, MATN2, NDUFC1, HLA-B, CDH2, FZD6, RBM38, TXNL4B,
POLD2, CADM1, RGS10, PROM1, SSBP2, EIF3K, GSTT1, UPK1B, SPON1, CTSH, GLRX5, ASRGL1, TAOK1, RNASET2, CETN2, HLA-G, PDZK1IP1, FGFR3, FGFR4, FABP7, HDHD3, PPP2R5C, CKS2, TGFBR2, POLE2,
HLTF, FRZB, SPARC, GSTA1, STK10, DLD, CXCL5, RAI2, MPPED2, RPL11, FKBP10, DBI, LTF, PNMA1, PFKL, LRRN3, LSM8, BSPRY, PARP2, BHLHE41, TRAPPC2L, GYPC, RASA4, SERPINE2, TCF7,
TUBB2A, GSTM3, MICB, DLK1, FBXW4, RGS5, TM9SF3, COXFA4, COL6A2, WBP1L, ALAS2, BSG, PRPF4, DLST, GAPDH, NPTX2, AURKAIP1, UCP2, PRDX2, BEX3, HACD3, UGCG, NPC2, RETN, NDUFB2,
ID1, HLA-DPB1, ZBTB18, AK4, RGCC, SLC22A4, CYBA, SLC6A8, IGFBP2, ADAM10, KCNJ15, PADI2, MAST2, IGF1, KIFC1, TXNDC9, MDK, SVIL, RPL36, HSPA2, RPL39L, CHMP6, MARCKSL1, MRPS16, CYP4F3,
LRIG1, GINS2, RRAGD, PCDH9, FRAT2, RBP1, TRIM29, UQCRH, LSM5, SLC4A1, ZIC1, CDCA4, NUSAP1, CXCL8, TUBB4B, LBH, GPM6B, WDR45B, HSDL2

Down-regulated or lower (248):
ACKR3, ACSL3, ACSL4, ADAMDEC1, ADH1B, AGAP1, AGR2, AHNAK2, ALDH3A2, AMIGO2, APOD, AREG, ARHGAP32, ASCL1, ATF3, AZGP1, BCAR3, BCHE, BEX1, BMI1, C1QA, C1QB, C1RL, C2, CACNA1D,
CACNA2D2, CALCA, CAV1, CCL8, CCND2, CD163, CD164, CD38, CDH19, CDHR1, CDK6, CEACAM5, CEACAM6, CEMIP, CHI3L1, CHRDL1, CIAO3, CLIC4, COL9A2, COMP, CRISP3, CRP, CSRP1, CTH, CTSK,
CXCL10, CXCL11, CXCL2, CXCL9, CYP39A1, DCLK1, DIPK1A, DLC1, DMXL2, DNAJA3, DNAJC12, DNAJC6, DNM1L, DPEP1, DRAM1, DUSP6, E2F2, EFNA1, EIF2AK3, ENC1, ENOPH1, ENPP1, ENSA, ENTPD6, EPS8L2,
EREG, ETNK1, ETS2, FABP1, FAIM2, FBXO11, FEZ1, FHL2, FKBP11, FLG, FLOT1, FMOD, FN1, FXYD3, GALNT7, GAP43, GATA2, GBP1, GDF15, GLCE, GLUL, GOLIM4, GPD1L, GPRC5A, GPSM2,
HOPX, HPS5, HSPA8, HSPB8, HSPH1, IFI27, IGFBP1, IGLL1, IL18, IQGAP1, IRS2, ISG20, ITPR2, JMJD6, KCNN4, KIF1A, KIF5B, KLF5, KRAS, KRT14, KRT15, KRT7, L1CAM, LGALS3BP, LGALS4,
LGR5, LIMA1, LIMCH1, LMO3, LRP4, LTBP2, MAGEA12, MAGEA3, MAGEA6, MAGED2, MAPKAPK5, MCTP1, MCTP2, ME1, ME3, MEP1A, MGLL, MICAL1, MLPH, MS4A4A, MSMB, NAV2, NINJ2, NKX2-1, NNMT,
NOX1, NPR3, NPY, NR1H3, NUAK1, NUPR1, OSBPL10, PALLD, PDGFRA, PDHX, PENK, PIEZO2, PIR, PLA2G2A, PLA2G7, PLAC8, PLCB4, PLEKHB1, PMP22, POLR3E, POSTN, PPARG, PROCR, PRSS3, PRSS8,
PRUNE2, PSD3, RAB1A, RAB33A, RABGGTB, RAP1GDS1, RETREG1, RHOBTB3, RIMS3, RIN2, ROR1, RTN4, RUNX1T1, S100A8, S100A9, S100P, SCG5, SCNN1A, SEC24D, SERPINA3, SERPINA5, SERPING1, SERTAD2, SESN1, SIDT2,
SLC12A2, SLC19A2, SLC22A3, SLC25A46, SLC2A5, SLC38A1, SLC38A2, SLC39A6, SLC39A8, SLC7A1, SLCO1B3, SMC1A, SNAP25, SORBS1, SOS1, SPINK1, SPOCK1, SRSF11, STAT6, STK39, SV2C, SYBU, SYT1, TAOK3, TCIM,
TEAD1, TFEC, TGFB1I1, THBS1, TIMP3, TLR4, TMEM176B, TMEM45A, TNFSF4, TOX3, TRAF5, TSC22D1, TSC22D3, TSPAN8, TTF2, TTLL7, UGDH, VSIG4, WASL, WWP1, XAF1, YEATS4, ZNF365

Set: Atomoxetine
